# LJP009 A375 24H-KIN001-220-10

Organism: Homo sapiens
Source: Enrichr library LINCS L1000 Chem Pert
Set type: genes differentially expressed after treatment with a drug or compound
Resource: https://clue.io/

Up-regulated or higher (83):
ADAM10 ANKMY2 ARHGAP32 ARHGEF2 ASS1 BZW2 C14orf132 CD55 CDKN1A CEBPB CLGN COL11A1 CTSL CYBA CYP1B1 DDIT3 DUSP4 EEF1A2 FADS1 FASN FHL2 G6PD GDF15 GPNMB GREM1
HMGCS1 HMOX1 HTATIP2 IDH1 IDI1 IFI6 INSIG1 IRS1 KYNU LMO3 LSS ME1 MSMO1 MSRB2 MTA1 MTSS1 NCAM1 NEBL NEU1 NQO1 NRIP1 NUPR1 OSBPL10 PAPSS2 PBX3
PDGFRL PHGDH PHIP PHYH PIP PIR PLAAT3 PROM1 RABGAP1L ROBO1 RPS27L SCD SCG5 SCN3A SLC16A6 SLC7A11 SPON1 SQSTM1 SRD5A1 STK26 SYBU TGFA TKT TMSB15A TPP1
TRIM2 TSPAN13 TXNRD1 VAT1 XIST ZDHHC11 ZHX2 ZW10

Down-regulated or lower (83):
- CYTL1 (cytokine like 1)
- PLBD1 (phospholipase B domain containing 1)
- PRMT1 (protein arginine methyltransferase 1)
- SPRR1A (small proline rich protein 1A)
- CD59 (CD59 molecule (CD59 blood group))
- GLIPR1 (GLI pathogenesis related 1)
- SLC14A1 (solute carrier family 14 member 1 (Kidd blood group))
- IPO5 (importin 5)
- INHBB (inhibin subunit beta B)
- ELAVL1 (ELAV like RNA binding protein 1)
- IFRD2 (interferon related developmental regulator 2)
- F2R (coagulation factor II thrombin receptor)
- CLPX (caseinolytic mitochondrial matrix peptidase chaperone subunit X)
- TM4SF1 (transmembrane 4 L six family member 1)
- SRGN (serglycin)
- FGFR3 (fibroblast growth factor receptor 3)
- CCND2 (cyclin D2)
- LPAR1 (lysophosphatidic acid receptor 1)
- RGS5 (regulator of G protein signaling 5)
- IFITM2 (interferon induced transmembrane protein 2)
- APP (amyloid beta precursor protein)
- CD69 (CD69 molecule)
- FABP5 (fatty acid binding protein 5)
- AKAP7 (A-kinase anchoring protein 7)
- TGFBR2 (transforming growth factor beta receptor 2)
- S100A9 (S100 calcium binding protein A9)
- IFITM1 (interferon induced transmembrane protein 1)
- CDC42 (cell division cycle 42)
- UGCG (UDP-glucose ceramide glucosyltransferase)
- GRWD1 (glutamate rich WD repeat containing 1)
- DMD (dystrophin)
- RGS2 (regulator of G protein signaling 2)
- HSPB1 (heat shock protein family B (small) member 1)
- PTGER3 (prostaglandin E receptor 3)
- HPRT1 (hypoxanthine phosphoribosyltransferase 1)
- CST3 (cystatin C)
- AMD1 (adenosylmethionine decarboxylase 1)
- IL27RA (interleukin 27 receptor subunit alpha)
- PTX3 (pentraxin 3)
- EREG (epiregulin)
- FCER1A (Fc epsilon receptor Ia)
- KRT14 (keratin 14)
- SRP72 (signal recognition particle 72)
- COL3A1 (collagen type III alpha 1 chain)
- S100A2 (S100 calcium binding protein A2)
- NDRG2 (NDRG family member 2)
- DDX3Y (DEAD-box helicase 3 Y-linked)
- PLTP (phospholipid transfer protein)
- KRT5 (keratin 5)
- CTNNAL1 (catenin alpha like 1)
- KRT6B (keratin 6B)
- RAD54B (RAD54 homolog B)
- IFITM3 (interferon induced transmembrane protein 3)
- DPYD (dihydropyrimidine dehydrogenase)
- PAICS (phosphoribosylaminoimidazole carboxylase and phosphoribosylaminoimidazolesuccinocarboxamide synthase)
- NR1H2 (nuclear receptor subfamily 1 group H member 2)
- ODAM (odontogenic, ameloblast associated)
- TNFSF10 (TNF superfamily member 10)
- FSTL1 (follistatin like 1)
- ZNF22 (zinc finger protein 22)
- ATP1B3 (ATPase Na+/K+ transporting subunit beta 3)
- TACSTD2 (tumor associated calcium signal transducer 2)
- TOP2A (DNA topoisomerase II alpha)
- SPRR1B (small proline rich protein 1B)
- CRLF1 (cytokine receptor like factor 1)
- IER3 (immediate early response 3)
- SORBS3 (sorbin and SH3 domain containing 3)
- AQP1 (aquaporin 1 (Colton blood group))
- RGS4 (regulator of G protein signaling 4)
- AREG (amphiregulin)
- FCGRT (Fc gamma receptor and transporter)
- ZIC1 (Zic family zinc finger 1)
- CXCL14 (C-X-C motif chemokine ligand 14)
- KRT16 (keratin 16)
- SELENOP (selenoprotein P)
- F2RL1 (F2R like trypsin receptor 1)
- STMN1 (stathmin 1)
- HOPX (HOP homeobox)
- F13A1 (coagulation factor XIII A chain)
- KRT6A (keratin 6A)
- POLE2 (DNA polymerase epsilon 2, accessory subunit)
- AQP3 (aquaporin 3 (Gill blood group))
- DUSP2 (dual specificity phosphatase 2)
